Organism: Homo sapiens
Source: Enrichr library LINCS L1000 Chem Pert Consensus Sigs
Set type: genes differentially expressed after treatment with a drug or compound
Resource: https://maayanlab.cloud/sigcom-lincs/#/Download

Up-regulated or higher (248):
ABCG2, ACAT2, ACLY, ACP6, ACSL3, ACSL5, ADAM28, ADD3, AGR2, AK4, ALAS2, AMMECR1, ANG, ANK3, ANO1, APOBEC3B, APOC2, ARHGAP32, ARHGEF40, ASF1B, ATAD2, AZGP1, BBOX1, BHLHE41, BRCA1,
BST2, CA12, CADPS2, CALML5, CBR3, CCL5, CCNA2, CCR1, CD59, CD9, CDC42EP4, CDC6, CDK1, CEACAM1, CETN2, CFI, CHI3L1, CHL1, CLU, COL3A1, COPS7A, CP, CRELD2, CST7, CSTA,
CX3CL1, CXCL14, CXCL5, CYP4B1, DCUN1D4, DEFB1, DHFR, DLD, DLG5, DLK1, DMD, DOK5, DTL, EBP, ECHDC2, EFNA1, EFNB2, EHF, EIF2S3, ERGIC2, ESD, ESR1, EYA2, FABP7, FANCI,
FCGBP, FEN1, FGB, FGF1, FGFR4, FMO5, FUS, GABRP, GAS1, GASK1B, GATA3, GBP2, GGCT, GIMAP5, GINS1, GINS2, GLG1, GLUD2, GLUL, GNLY, GPM6B, GRAMD2B, GRB7, GUCY1A1, GZMA,
GZMH, HACD3, HAT1, HLA-DQA1, HNMT, IFRD2, IL1RN, IMPDH2, ITIH2, IVNS1ABP, KCNJ2, KLRK1, KRT13, KRT14, KRT15, KRT17, KRT19, KRT5, LIG1, LIMCH1, LMNB1, LMO4, LPAR6, LRIG1, LSM3,
LTB, LTF, LY6D, MAFB, MAGT1, MAOB, MARCKSL1, MB, MCM2, MCM3, MCM5, MCM7, METRN, MGP, MIS18A, MMP12, MPZL2, MUC5B, MYBPC1, MYO5C, NASP, NAT1, NDRG2, NES, NFATC3,
NFIB, NME4, NPL, NR1H3, NUCKS1, NUSAP1, NVL, PALMD, PARP2, PBX1, PCLAF, PDE4B, PDIA3, PEG3, PGAP3, PIP, PITX1, PLAAT4, PLEKHB1, PLK1, PODXL, POLE2, POSTN, PPBP, PPFIBP2,
PRDX2, PRRC1, PTPRZ1, QDPR, RAD51AP1, RARRES1, RBBP4, RBMS1, RDX, RELB, RFC3, RFC4, RNASE2, RNASEH2A, RRM1, RRM2, S100A14, S100A9, S100B, SCGB1D2, SCGB2A2, SDC2, SELENBP1, SELENOP, SEMA4C,
SERPINB5, SFN, SKAP1, SLC25A37, SLC27A2, SLC2A4RG, SLC37A4, SLC44A4, SPARC, SPRED2, SPRY1, SRC, SRSF1, SUCLG2, SUV39H1, TACSTD2, TARP, TBX3, TCIM, TCN1, TESC, TF, TGFBR3, THY1, TK1,
TLR4, TMC5, TMEM14A, TMEM204, TMEM45A, TMPRSS3, TNC, TNFSF10, TOX3, TP63, TRAP1, TRIM29, TRPS1, TSC22D1, TSPAN3, UFC1, UNG, USP1, ZNF266, ZNF586, ZNF91, ZWILCH, ZWINT

Down-regulated or lower (242):
CD55, DRAM1, NID2, UBR4, DPYSL2, SCAF4, COTL1, SSX1, CAV1, TRIB3, SNAP25, KAZN, SEL1L, SLC20A1, KIF5B, PTPRE, TXNRD1, CCP110, SH3BP4, ARG2, GNPTAB, TFPI2, PARP12, ACTC1, RNPS1,
SLC30A1, DLC1, GRIA2, RRBP1, IL13RA2, BDNF, PVR, HEBP1, QPCT, ADCY9, TPSAB1, HK2, ELN, TAOK3, FABP4, FHL2, GDF15, SIK1, NAV3, STC2, NOTCH1, NMU, ATP2A3, AXL, PLAAT1,
VAT1, GADD45A, EGR1, G0S2, PHTF2, MAGEA6, AOX1, ITGA5, AMOTL2, MAGEA3, GATA6, ASXL2, CCDC92, TPSB2, HSPB8, BEX1, LCN2, FST, MPRIP, IFT57, RNF19B, BASP1, EIF1, ITGAM, FOSB,
RAP1GAP2, TOX, CPB1, CHIC2, NPTX2, DAPK1, SYT1, PXDC1, TMEM131, FLRT3, QSOX1, SORBS3, AKR1C3, PRSS3, SMURF2, CADM1, C1QA, PALLD, TGFA, RADX, IFRD1, ZNF160, CXCL2, STAM, XYLT1,
DHRS2, NECAB3, MAP1A, ASS1, PSAT1, FZD2, NECTIN3, GPX3, LRRC8D, PXDN, DUSP14, EPHA2, PNPLA6, GAS6, MYOF, NNMT, DNAJA3, AHR, IPO13, PDGFC, EHD2, REV3L, ABCC1, PAK2, TSPAN4,
FBLN1, TNIP1, JCHAIN, CEBPG, MTCL1, DNAJC6, RTN4, RAB8A, VAMP5, SMS, RAB11FIP2, NR3C1, ALDH2, SLC7A11, PTGIS, MN1, PFKP, RIMS2, MAP4K5, PTPRC, DRAP1, SLC38A1, STK10, TENM3, BTG3,
SUPV3L1, PLXNC1, ASAH1, GLS, INHBA, TIGAR, DSE, TGFBI, IGHMBP2, YPEL5, EDEM1, OSBPL3, ADCY7, F2RL1, PPP1R15A, ST18, TPM1, SPINT1, P3H2, ANXA3, DUSP5, MTHFD2, BCAR3, MT1E, LPCAT4,
CDC42BPB, TUFT1, NXN, PHACTR2, YRDC, TSC22D2, CTH, SLC7A5, CDK17, MFAP4, CYFIP2, FZD6, ELOVL4, KANK1, RPS27L, PRKCI, KCNK3, PPARG, IL6, BICC1, SLC7A1, CCN1, CDC42EP3, TAGLN, PROCR,
CLGN, CHAC1, TES, IER5, AGTPBP1, PLXND1, REXO2, RABAC1, XPOT, AREG, PLK2, FOXD1, AKR1B1, OPN3, FXYD5, WASF1, CDKN1A, MGAT2, AMIGO2, RGS10, VEGFC, DNAJB14, TGFB1, LMO3, MICAL1,
ASNS, ZMAT3, PLEKHM1, EXT1, HERC5, LAP3, BCL2L1, FBXL5, RXYLT1, GSTM3, RHOB, MID1, PSIP1, HACD1, MMP2, CPE, MICAL2

Gene list: JW-55
